Gene set: mephenesin-2304
Species: Homo sapiens
Database: Harmonizome dataset CMAP Signatures of Differentially Expressed Genes for Small Molecules
Set type: small molecule perturbation
Association: gene-small molecule associations by differential expression of gene following small molecule perturbation
Measurement: gene expression by microarray

Increased expression (98):
SLC2A9, BCL6, CAV3, CD82, IFNA14, S100A9, CCN4, ADAM22, WDR62, GNAO1, ALOX5AP, TBC1D2, KRT5, AKAP7, TRA, EPHB2, RBP3, EPS8L3, GPNMB, PARD6B, CFAP69, ARVCF, SNPH, KLHL20, BUB1,
MAGOH2P, GPR25, SIRT4, CADM3, CHRNA6, TTC38, RTEL1, PTPRN2, CDC42, STYK1, GJD2, TBC1D8, NBL1, MYL4, ZNF287, ARHGEF38, CUZD1, CD3D, NRG2, CNPY4, SRPK2, INE1, ETV7, GRIN1, ZNF222,
MYT1, ZBTB7A, HNF4A, APOBEC3G, PIGR, CLIP2, CA5B, CRYGD, MOGAT2, SHFL, STEAP1, RNASE2, CNR2, CHRNB2, SKIL, TCEAL2, ATF6B, DNPH1, PLCE1, CYP27A1, ALDOB, ELL, ZKSCAN7, NRN1, NHERF2,
APOC4, ARG1, JAM3, GRK5, KRT24, SPOCK2, LMAN1, OR1D2, SLC17A6, TM4SF1, ATP1B2, PDLIM4, PYHIN1, GREB1, STAC, ANGPTL2, HLA-DOA, ENTPD1, TNFRSF25, RSPH6A, STON1, FLJ11292, PTPN22

Decreased expression (99):
- KCNMB4 (potassium calcium-activated channel subfamily M regulatory beta subunit 4)
- MAGEB2 (MAGE family member B2)
- NRSN2 (neurensin 2)
- SLC9A8 (solute carrier family 9 member A8)
- CRY2 (cryptochrome circadian regulator 2)
- CEP97 (centrosomal protein 97)
- CCP110 (centriolar coiled-coil protein 110)
- ANKRA2 (ankyrin repeat family A member 2)
- DENND2B (DENN domain containing 2B)
- SLC44A1 (solute carrier family 44 member 1)
- PUS7L (pseudouridine synthase 7 like)
- POLR1HASP (POLR1H antisense, pseudogene)
- VASH2 (vasohibin 2)
- TET3 (tet methylcytosine dioxygenase 3)
- CNGB3 (cyclic nucleotide gated channel subunit beta 3)
- CPTP (ceramide-1-phosphate transfer protein)
- MANBA (mannosidase beta)
- PIM2 (Pim-2 proto-oncogene, serine/threonine kinase)
- USP27X (ubiquitin specific peptidase 27 X-linked)
- SLC8B1 (solute carrier family 8 member B1)
- PROS1 (protein S)
- TFF2 (trefoil factor 2)
- ZNF787 (zinc finger protein 787)
- PRF1 (perforin 1)
- SLC35F5 (solute carrier family 35 member F5)
- WBP2 (WW domain binding protein 2)
- CYP2J2 (cytochrome P450 family 2 subfamily J member 2)
- CCNO (cyclin O)
- CATSPERZ (catsper channel auxiliary subunit zeta)
- GUSBP3 (GUSB pseudogene 3)
- PTPRS (protein tyrosine phosphatase receptor type S)
- ZNF571 (zinc finger protein 571)
- MTERF4 (mitochondrial transcription termination factor 4)
- ADGRG2 (adhesion G protein-coupled receptor G2)
- DUSP13B (dual specificity phosphatase 13B)
- RNPEPL1 (arginyl aminopeptidase like 1)
- LRP2 (LDL receptor related protein 2)
- DDIT3 (DNA damage inducible transcript 3)
- IFIT5 (interferon induced protein with tetratricopeptide repeats 5)
- FOXI1 (forkhead box I1)
- NUDT18 (nudix hydrolase 18)
- RNF122 (ring finger protein 122)
- NES (nestin)
- SND1-IT1 (SND1 intronic transcript 1)
- ZNF573 (zinc finger protein 573)
- MCOLN1 (mucolipin TRP cation channel 1)
- IFT140 (intraflagellar transport 140)
- CA5BP1 (carbonic anhydrase 5B pseudogene 1)
- GPR21 (G protein-coupled receptor 21)
- TTC33 (tetratricopeptide repeat domain 33)
- TMC5 (transmembrane channel like 5)
- DEPTOR (DEP domain containing MTOR interacting protein)
- GPATCH3 (G-patch domain containing 3)
- EEF2KMT (eukaryotic elongation factor 2 lysine methyltransferase)
- ADM (adrenomedullin)
- PLEKHO2 (pleckstrin homology domain containing O2)
- CASZ1 (castor zinc finger 1)
- SIK1 (salt inducible kinase 1)
- PER3 (period circadian regulator 3)
- XK (X-linked Kx blood group antigen, Kell and VPS13A binding protein)
- GLI3 (GLI family zinc finger 3)
- SP1 (Sp1 transcription factor)
- TBL1XR1 (TBL1X/Y related 1)
- H4C4 (H4 clustered histone 4)
- SLC9A1 (solute carrier family 9 member A1)
- THAP1 (THAP domain containing 1)
- TOP6BL (TOP6B like initiator of meiotic double strand breaks)
- C21orf91 (chromosome 21 open reading frame 91)
- CUL9 (cullin 9)
- TRIM21 (tripartite motif containing 21)
- SPINK4 (serine peptidase inhibitor Kazal type 4)
- EPHX2 (epoxide hydrolase 2)
- CGA (glycoprotein hormones, alpha polypeptide)
- TAF13 (TATA-box binding protein associated factor 13)
- LAMA5 (laminin subunit alpha 5)
- TRPV1 (transient receptor potential cation channel subfamily V member 1)
- SETD1A (SET domain containing 1A, histone lysine methyltransferase)
- NFKBIL1 (NFKB inhibitor like 1)
- LOC257152
- ZNF250 (zinc finger protein 250)
- TBC1D17 (TBC1 domain family member 17)
- COBL (cordon-bleu WH2 repeat protein)
- POLR3D (RNA polymerase III subunit D)
- BCL9 (BCL9 transcription coactivator)
- EXD3 (exonuclease 3'-5' domain containing 3)
- CD83 (CD83 molecule)
- PLA2G3 (phospholipase A2 group III)
- THBS3 (thrombospondin 3)
- PTPRU (protein tyrosine phosphatase receptor type U)
- GAMT (guanidinoacetate N-methyltransferase)
- PIM1 (Pim-1 proto-oncogene, serine/threonine kinase)
- NOD1 (nucleotide binding oligomerization domain containing 1)
- RAB5B (RAB5B, member RAS oncogene family)
- ALKBH4 (alkB homolog 4, lysine demethylase)
- CLN6 (CLN6 transmembrane ER protein)
- RPGR (retinitis pigmentosa GTPase regulator)
- PALM (paralemmin)
- CAPN15 (calpain 15)
- SMPD2 (sphingomyelin phosphodiesterase 2)
